# VU-0415108-1

Organism: Homo sapiens
Source: Enrichr library LINCS L1000 Chem Pert Consensus Sigs
Set type: genes differentially expressed after treatment with a drug or compound
Resource: https://maayanlab.cloud/sigcom-lincs/#/Download

Up-regulated or higher (244):
ANXA4, LAMP3, RHOBTB1, PLAC8, SIK1, LEPR, MAST4, KLF5, AKR1C2, MBOAT2, ARHGAP22, DNPH1, C2CD2, CX3CL1, TM4SF1, NDUFS2, NPR1, KRT16, GATA6, PRSS21, CBX6, TM4SF4, ZMIZ1, PLXNA1, PPARG,
L1CAM, RIN2, VILL, NUP210, PRKCQ, CPS1, MARCKS, ST3GAL5, SRC, CAMK2N1, NR2F6, TGM1, MX2, IFI44, OAT, SPINK2, MAP7, S100A14, IGFBP1, MAGEA3, FEZ1, PLCXD1, ZNF217, XPO7, CACNB3,
RAPGEF5, HSD17B2, PEG3, TNS3, MAGEA6, PSCA, RPP38, F2RL1, PER3, FGFBP1, LAMA5, WFDC1, FSCN1, F5, RBKS, KLK5, EIF4EBP2, NARF, DDX42, SDC1, TRIM29, ID1, AKR1B10, INAVA, TNFRSF10B,
MAMLD1, ST6GAL1, RNF167, LGALS2, PIM1, ERBB2, GPSM2, SQLE, PLEKHM1, UPK3B, CAD, SULT1C2, RPS5, DOCK4, CDC25B, S100A2, TNFAIP2, CAMKK2, LAMA2, ARHGEF28, LRRK1, OSBPL3, PRR7, ABLIM1, AQP3,
STN1, GDPD3, COL9A2, DALRD3, ADARB1, GALNT6, NDE1, EPHA3, BLNK, UPK1B, LTBP2, CLEC2B, ZBED2, ANGPT1, TBC1D2B, CTNND1, HMBOX1, PRKCA, RPL14, MEIS1, HIC2, FGFR3, SLC6A14, DHRS2, CALML3,
ADGRG6, BEX3, ZNF395, IFRD2, GATA4, ATP6V1B1, INA, EIF3D, MN1, CEMIP, BCL3, APLP1, RCN2, FST, ROBO1, TRPS1, ZFP36L2, HTRA2, POLR2I, LAMB1, KYNU, SST, LPIN1, DNAJA3, EFHD1,
DEFB1, COLEC11, SPRR1A, BCAS1, OLFML2A, SERPINB3, SHB, CD74, UQCRH, CYP4F12, TRIM24, ALDH2, PITX1, CD34, ADAM28, IMPA2, PPOX, KRT23, USP48, LYPLA1, RFTN1, DUSP7, SLAMF7, DAPK1, NLRP2,
LTBP1, PLLP, DOCK9, RIPK4, SH3PXD2A, SPATA20, IRS1, CP, STX1A, FERMT1, CLIC4, RBP4, MGLL, OBSL1, ALDH3B1, BMI1, SLC16A5, GPX2, TFF2, CYP3A5, SLIT3, FXYD2, ATP2A2, VPS72, NPEPL1,
MYRF, CDC42EP1, PTGER2, MX1, FBL, UBE3C, IFI44L, MRPL15, ALDH3B2, VNN1, FGFR4, ZNF512B, PABPC4, RPL36, PBK, HPGD, ATP2B4, PEG10, CCNG1, OPTN, MUC5AC, PRODH, MECOM, SFXN3, DUOX1,
TNNT1, CREB3L2, HOXC4, PGF, PDZD2, ZC3HAV1, SPAG6, PLSCR3, NSG1, RAB40B, FCHO1, TBL1X, ATP9A, EIF3G, PPP1R14B, CYP4B1, ACP6, S100P, AHNAK2

Down-regulated or lower (249):
NAP1L2, ZMPSTE24, SLC4A4, OLFM4, MYB, STIMATE, RUBCNL, BAG2, CD99, CD59, UCHL1, TFF3, MGP, SPOCK1, EAPP, RNASE2, SLC3A2, CD177, PMP2, C1S, EIF5A, SPP1, LTF, BSCL2, TRMT5,
QKI, NEFH, IDI1, COTL1, TMEM176B, EGR2, MME, SCNN1A, PCP4, RTN1, DNAJB4, PIR, MAP4K4, PTS, ITPRID2, ELOVL5, TAGLN, PACSIN2, SMCO4, GREB1, UGP2, HMGN5, NNMT, ALDH1A2, TBC1D9B,
VPREB3, SV2B, NTRK2, IRS2, ENPP4, CYBB, MS4A3, CD320, ATP6V0D1, PLP1, GNG12, GALNT7, LYST, MAOA, TMEM158, ME1, LAPTM5, AKAP12, ACSL1, PUF60, CPM, SALL1, DCLK1, POSTN, PRUNE2,
RBM7, SLC39A6, NAMPT, SERPINA1, GLA, CITED1, ARPP19, BAG3, JUN, GCLM, INHBA, ISCA1, KRT15, EGR3, FERMT2, DST, CASP2, SFRP4, SLC2A3, KCNE4, POU4F1, CXCL8, SERINC5, GC, CDH1,
HSPA8, AQP9, FKBP5, PHLDA2, UGDH, CLDN7, ELANE, DDX10, NPTN, ASPN, TAC1, MT1M, NAPA, LGR5, RLN1, HNRNPH2, P3H2, SLC1A1, RCAN1, PMP22, RNF13, CSRP2, SERPINA3, SIDT2, KLHL2,
NUP85, CYP1B1, LAMP1, EPHX1, PGAM1, BANK1, SORD, SNX10, NOSIP, RALB, P4HA2, BCAP29, STX12, SCN3A, IL6, IGFBP2, SLC43A3, SC5D, LRIG1, TLR4, CLDN8, MNDA, POLE3, ALOX5, SCGB1D2,
TACSTD2, FAP, NRCAM, PLOD2, EIF4A3, GPRC5A, SPARCL1, GOLM1, CTNNA2, EFR3A, MCOLN1, GPM6B, SCGB2A2, HLA-B, FZD7, CALCA, JMJD6, CD44, MICU2, RAB20, MPPED2, GPATCH8, ITGAM, FABP7, CTSB,
STXBP6, HEPH, HMOX1, CAV1, TEX10, EMP1, ALOX5AP, SLC16A1, PSMD7, HLA-C, AZGP1, TMEM87A, AKAP7, SOAT1, TLK2, MAP1LC3B, RAD23B, PSAP, GRB14, TRIM68, NMB, SLC26A3, RPS4Y1, PCSK1, TGFBI,
ARPC1B, NR2F2, TSPAN6, PPM1D, NPY1R, CMTM6, BCL2A1, CD14, ARL6IP5, C1D, MMP12, CHORDC1, SORBS2, GBE1, GSTT2, CD81, GRIA2, SCRG1, LEF1, ZBTB18, PTP4A1, RGS4, SELENOT, ME2, RAMP1,
PLIN2, MAFB, APLP2, FAM111A, C1R, FEM1C, HHEX, FCGR2C, SPTSSA, AP1G1, HSPA1A, S100B, NAP1L3, STK32B, GLIPR1, MS4A6A, TNC, CNOT8, HSPH1, ESR1, GPRASP1, PDGFRL, MBIP, TSPAN7
